Organism: Homo sapiens
Source: KnockTF
Method: differential expression after knockdown or knockout of a transcription factor or cofactor; direction is not given

Most changed genes, in the source's order (500):
CNN2, SYT11, STMN3, DPY19L1, F3, SLC25A43, NUBP1, ADH1A, MAK16, MLLT11, AGO2, TMEM25, C2CD2, IL7R, ACTR1A, E2F5, SEMA3B, SEC62, TMEFF2, NAP1L5, OSTM1, TXNRD1, EPAS1, PLA2G3, SLC7A14,
TCFL5, UTP6, GXYLT1, HMOX1, RBM7, TUBA4A, TMEM106B, GPR180, AFP, PIR, USP46, MRPS10, ARSJ, AKR1C3, NQO1, FZD6, IL12A, TIMM10, COPS5, JPT1, NYNRIN, GMFB, GPR137B, INTS9, RGS4,
FAM3C, NFE2L2, SLC25A22, CYB561D1, COPS6, CDC42EP4, RAB8B, CPB1, SPRY1, FAIM2, SIPA1L2, BET1, ACADM, SLC25A13, GDF5, ADRA1B, ARL5A, CLDN12, CLDND1, CPT1C, TIMP4, PPL, WDR54, UGDH, RMDN3,
CROT, LEPROT, SCARB2, NXPE3, CCL2, CEND1, PRRG1, P2RX6, PDGFRL, SRXN1, ZNF512, KLHL2, BHMT2, BIRC5, GCLM, ME1, ITGB1, GNB4, MMP3, CETN2, CDC20, PRDM4, JAM3, DNAJC27, LYPD6,
REEP2, TBC1D9, RAB36, PDS5A, FICD, OLFML2A, RP9P, CDKN1C, NPC1, HSPA1A, BUB1, FNDC5, ITGA1, LITAF, CDC50A, PRRT3, RDH10, LOC338758, MMD, AKAP11, NUPR1, SGPL1, DUSP8, BDKRB1, IFI44L,
CYP2U1, MRS2, BRSK1, KLHL8, YAP1, BECN1, ZBTB20, SCRG1, SLC7A11, MX1, DDAH1, ITGA4, P2RX4, MORF4L1, HSPB2, SEMA4F, IFI44, FGF2, PLPP3, VWCE, LZIC, SCG5, CBFB, BMP2K, TRIL,
LPXN, ADGRG1, MPP4, MEG3, CKAP2L, IQGAP1, PLAC8, ESRRA, C1GALT1, RNF112, VGLL3, SACK1D, TMX3, TMEM170B, TOP2A, ISOC1, WDR81, AURKA, STK39, CHN1, CCNH, TP53INP1, SP4, ANKRD34A, TCEAL7,
CCT6B, LYPD6B, SCIN, FAH, KIFC1, ABCC3, PFKP, ERLIN1, TNFRSF21, AKR1C4, AMY1B, BID, ATP6V0E2, XYLT2, KATNAL1, ZNF467, PTTG3P, DCP1A, GBP1, UBE4A, ZMYM6, UGCG, SERPINE1, GK5, B3GNT1,
ENTPD7, KPNA3, CEP55, KCNK1, TIMP3, PAICS, REEP5, SPOCD1, ZNF264, POFUT2, FNDC3B, WNT2, CTSL, PBK, FSD1, ARMCX2, IRF9, CA12, ZZZ3, PABIR2, GPAT3, CHD1, CTXN1, DENND5B, WFDC21P,
NCAPG, PRR7, LRCH2, RPRM, H2AC6, TSPAN13, H2AC20, AKAP12, TXNDC9, CCDC24, AMY1C, SNHG5, SHTN1, CHCHD3, CYFIP2, MIR503HG, AXIN2, GALNT6, MYLIP, GIPC1, GINS2, DNAJB9, HAS2, CCNB2, FABP3,
HNRNPH3, CFL2, ACOT7, WDR45, MFSD6, POSTN, SFXN5, HSD17B2, SPA17, MTHFD2, MKRN1, LEPROTL1, PDGFRA, FEN1, ALG13, GFOD1, PGD, MAPRE3, LOC648740, GALC, UBE2C, FAM110B, ABCE1, EMC1, PRC1,
CAV2, PLAT, TKT, PFKFB4, AMY1A, MTHFD1L, MMAB, TMOD2, AIDA, TXNDC15, CUBN, POLR3G, ANLN, SNHG6, TSLIG3A, CORO1C, DEK, SP1, TTF2, P3H2, NME7, ALDH3A2, TRO, H19, HSPA5,
CH25H, TMEM231, TTYH3, INPP4B, NMD3, RABL2B, MOK, SCNN1D, HOXC10, ST13, MCTS1, ME2, HAT1, DHCR24, SFT2D3, DCBLD2, TTK, ARAP3, TPST1, TRIM46, AQP11, GRP, STK3, ANGPT1, FABP5,
RAP2A, CLEC14A, LOXL3, BRMS1L, ASPM, SFXN1, MASP1, GMDS, RAB7A, SERP2, EGLN1, GATAD2A, GMNN, NCALD, SIK3, ELOVL6, ENO2, CTPS1, FN1, DTNA, DDX39A, H2AC18, HSPA2, VAT1L, PSMD11,
SEC24D, KIF2C, QPRT, SLC6A9, ELOVL4, CAMSAP2, IL6ST, CDC42EP2, ELOVL5, APOLD1, FADS1, IL20RB, VEGFC, TUBB7P, MBTPS1, DNAJC18, SPIRE2, PPFIBP2, CDCA3, PLK4, MAT2B, INTS8, UBE2J1, NOL9, RAB33A,
LBH, EMILIN3, ULK1, BLCAP, SLFN11, PTRH2, IFIT1, CFD, TMEM154, DUSP7, SDF2L1, MT1M, DRAM1, C1GALT1C1, PRTFDC1, WNK1, CRIP1, PFKM, SESN2, BNIP2, PSMA3, SV2A, ZNF805, MKNK2, TM4SF1,
PPIL1, SLC2A3, HSPB3, SMAD6, TBC1D2B, IDI1, PAQR3, TMEM64, SLC71A1, NDE1, TPD52L2, TXNL1, OLFML2B, GSTM5, CYP26B1, PON2, CCP110, CCT2, NUSAP1, BCYRN1, ANKRD35, HMGCS1, PSG4, MAPKAPK2, IFT57,
IFT56, FLRT3, ATOH8, TOMM70, RASA2, ZNF395, RGS17, EIF5A2, HDAC6, PTGES3, GPR162, WWC2, SLC4A11, DCP2, STAU2, BAIAP2L2, DUSP18, C8orf82, IL32, DDIT4, EIF4EBP2, AMMECR1L, NT5DC2, SAP30, H2AC19,
DHX29, DLGAP5, RNF138, MED24, TOM1L1, HYAL1, ZFHX3, PSMA5, MSMO1, MDK, CDKN3, DNAJC10, RAC3, PGM2L1, SNORD95, PACC1, WSB2, LIMK1, HACD1, YES1, MRPL19, CFL1, TNIP3, NEIL2, DCN,
DENND2A, CDC25A, HACD2, NRAS, MAN1A2, SPDL1, SOCS6, NSMCE2, PTTG1, SUMF2, KIAA0513, RRM2, PRRC1, VOPP1, H2AJ, KCNK2, PLCD3, ATG16L1, WNT3, HACL1, ACSL4, CLTC, LDLRAP1, PTPRG, TMEM143

Perturbed factor: LHX9 (DataSet_03_152)
